LJP005 MCF7 24H-CGP-60474-3.33
Homo sapiens, Enrichr library LINCS L1000 Chem Pert

Set type: genes differentially expressed after treatment with a drug or compound
Resource: https://clue.io/

Up-regulated or higher (148):
- ISG15 (ISG15 ubiquitin like modifier)
- SDC2 (syndecan 2)
- THBS2 (thrombospondin 2)
- RABGAP1L (RAB GTPase activating protein 1 like)
- MFAP5 (microfibril associated protein 5)
- SERPING1 (serpin family G member 1)
- PTGS1 (prostaglandin-endoperoxide synthase 1)
- HLA-DPA1 (major histocompatibility complex, class II, DP alpha 1)
- SDHAF3 (succinate dehydrogenase complex assembly factor 3)
- NT5E (5'-nucleotidase ecto)
- TSPAN4 (tetraspanin 4)
- IL7R (interleukin 7 receptor)
- LYN (LYN proto-oncogene, Src family tyrosine kinase)
- ZDHHC11 (zDHHC palmitoyltransferase 11)
- LEF1 (lymphoid enhancer binding factor 1)
- IFRD2 (interferon related developmental regulator 2)
- FHL1 (four and a half LIM domains 1)
- MMP1 (matrix metallopeptidase 1)
- RGS1 (regulator of G protein signaling 1)
- AGPAT1 (1-acylglycerol-3-phosphate O-acyltransferase 1)
- BSG (basigin (Ok blood group))
- TGFA (transforming growth factor alpha)
- PLLP (plasmolipin)
- GOLGA8B (golgin A8 family member B)
- FAM171A1 (family with sequence similarity 171 member A1)
- NUPR1 (nuclear protein 1, transcriptional regulator)
- CPM (carboxypeptidase M)
- NME4 (NME/NM23 nucleoside diphosphate kinase 4)
- GSTA4 (glutathione S-transferase alpha 4)
- METRN (meteorin, glial cell differentiation regulator)
- RAMP1 (receptor activity modifying protein 1)
- TPP1 (tripeptidyl peptidase 1)
- IFI6 (interferon alpha inducible protein 6)
- CAV2 (caveolin 2)
- HLA-DQA1 (major histocompatibility complex, class II, DQ alpha 1)
- NUCB1 (nucleobindin 1)
- TBC1D9B (TBC1 domain family member 9B)
- RNF130 (ring finger protein 130)
- HLA-DQB1 (major histocompatibility complex, class II, DQ beta 1)
- RASA4 (RAS p21 protein activator 4)
- EGFL6 (EGF like domain multiple 6)
- ENPP2 (ectonucleotide pyrophosphatase/phosphodiesterase 2)
- HLA-F (major histocompatibility complex, class I, F)
- PLS3 (plastin 3)
- SERPINF1 (serpin family F member 1)
- ACAT2 (acetyl-CoA acetyltransferase 2)
- ADD3 (adducin 3)
- TSPAN7 (tetraspanin 7)
- SFRP1 (secreted frizzled related protein 1)
- ALDH5A1 (aldehyde dehydrogenase 5 family member A1)
- TIMP3 (TIMP metallopeptidase inhibitor 3)
- MMP9 (matrix metallopeptidase 9)
- GPX1 (glutathione peroxidase 1)
- UQCR11 (ubiquinol-cytochrome c reductase, complex III subunit XI)
- COL1A2 (collagen type I alpha 2 chain)
- FST (follistatin)
- ECHDC2 (enoyl-CoA hydratase domain containing 2)
- TFPI2 (tissue factor pathway inhibitor 2)
- LAMP3 (lysosome associated membrane protein 3)
- GSTP1 (glutathione S-transferase pi 1)
- FOSB (FosB proto-oncogene, AP-1 transcription factor subunit)
- ECM1 (extracellular matrix protein 1)
- VIM (vimentin)
- HLA-C (major histocompatibility complex, class I, C)
- H2AZ2 (H2A.Z variant histone 2)
- COL6A1 (collagen type VI alpha 1 chain)
- TTC3 (tetratricopeptide repeat domain 3)
- CTSB (cathepsin B)
- PSMB8 (proteasome 20S subunit beta 8)
- IGFBP7 (insulin like growth factor binding protein 7)
- PLVAP (plasmalemma vesicle associated protein)
- GPM6A (glycoprotein M6A)
- SPARCL1 (SPARC like 1)
- MAOA (monoamine oxidase A)
- COL5A2 (collagen type V alpha 2 chain)
- PTCH1 (patched 1)
- FXYD5 (FXYD domain containing ion transport regulator 5)
- PCOLCE2 (procollagen C-endopeptidase enhancer 2)
- SPARC (secreted protein acidic and cysteine rich)
- RGCC (regulator of cell cycle)
- IGFBP2 (insulin like growth factor binding protein 2)
- COL10A1 (collagen type X alpha 1 chain)
- AQP1 (aquaporin 1 (Colton blood group))
- COXFA4L2 (cytochrome c oxidase hypoxia associated subunit FA4L2)
- MSN (moesin)
- TYROBP (transmembrane immune signaling adaptor TYROBP)
- IFITM1 (interferon induced transmembrane protein 1)
- ALDH1A3 (aldehyde dehydrogenase 1 family member A3)
- FOLH1B (folate hydrolase 1B (pseudogene))
- MSLN (mesothelin)
- ANKRD36B (ankyrin repeat domain 36B)
- MXRA7 (matrix remodeling associated 7)
- GPNMB (glycoprotein nmb)
- AMFR (autocrine motility factor receptor)
- DKK3 (dickkopf Wnt signaling pathway inhibitor 3)
- CSRP2 (cysteine and glycine rich protein 2)
- SULF1 (sulfatase 1)
- TUSC3 (tumor suppressor candidate 3)
- TSPAN12 (tetraspanin 12)
- HLA-G (major histocompatibility complex, class I, G)
- SLC6A8 (solute carrier family 6 member 8)
- PCK1 (phosphoenolpyruvate carboxykinase 1)
- RGS5 (regulator of G protein signaling 5)
- CCN1 (cellular communication network factor 1)
- ERAP1 (endoplasmic reticulum aminopeptidase 1)
- DPYSL3 (dihydropyrimidinase like 3)
- LDHB (lactate dehydrogenase B)
- TMEM158 (transmembrane protein 158)
- EPHX1 (epoxide hydrolase 1)
- HLA-DPB1 (major histocompatibility complex, class II, DP beta 1)
- NPDC1 (neural proliferation, differentiation and control 1)
- AOC1 (amine oxidase copper containing 1)
- A2M (alpha-2-macroglobulin)
- PBLD (phenazine biosynthesis like protein domain containing)
- HLA-B (major histocompatibility complex, class I, B)
- FOLH1 (folate hydrolase 1)
- CALD1 (caldesmon 1)
- MT1F (metallothionein 1F)
- STEAP1 (STEAP family member 1)
- GUK1 (guanylate kinase 1)
- NDRG1 (N-myc downstream regulated 1)
- SFRP4 (secreted frizzled related protein 4)
- COL11A1 (collagen type XI alpha 1 chain)
- CCN2 (cellular communication network factor 2)
- VEGFB (vascular endothelial growth factor B)
- RRAGD (Ras related GTP binding D)
- PSMB9 (proteasome 20S subunit beta 9)
- EIF5A (eukaryotic translation initiation factor 5A)
- SSR4 (signal sequence receptor subunit 4)
- MDFIC (MyoD family inhibitor domain containing)
- MEIS2 (Meis homeobox 2)
- UCHL1 (ubiquitin C-terminal hydrolase L1)
- STC1 (stanniocalcin 1)
- DHRS3 (dehydrogenase/reductase 3)
- ADI1 (acireductone dioxygenase 1)
- FCER1G (Fc epsilon receptor Ig)
- KCNS3 (potassium voltage-gated channel modifier subfamily S member 3)
- PRAME (PRAME nuclear receptor transcriptional regulator)
- MAP1B (microtubule associated protein 1B)
- R3HDM4 (R3H domain containing 4)
- GAA (alpha glucosidase)
- ITM2C (integral membrane protein 2C)
- GSN (gelsolin)
- FOLR1 (folate receptor alpha)
- GOLGA8H (golgin A8 family member H)
- COL3A1 (collagen type III alpha 1 chain)
- CD74 (CD74 molecule)
- RIDA (reactive intermediate imine deaminase A)

Down-regulated or lower (104):
ABCF3, APEX1, APPBP2, ATMIN, ATP1B1, AURKA, BAG3, BAMBI, BASP1, CA12, CALML5, CCNA2, CCNB2, CD24, CDC123, CDC20, CDC42EP4, CDK1, CDK7, CDKN1B, CLU, CRNKL1, CSE1L, CSTF1, CXCL14,
CYP1B1, DCLK1, DCPH1, DDIT4, DKK1, DLGAP5, DLK1, DNAJA1, DNAJB1, EIF4A3, EIF5A, FCER1A, FOXO3, GATA3, GDF15, GRWD1, GSPT2, H2AX, HMGB2, HSPA1A, HSPA8, HSPH1, IDI1, IER3, IER5,
IGF1R, IMP3, JCHAIN, KEAP1, KRT23, LTF, LXN, MAFF, MAPK6, MARCKS, MGAT2, MRPS30, MYC, NET1, NFKBIA, NGDN, NOL11, NOTCH2, NPY1R, NRIP1, NUP62, PCNA, PLK1, PLK2, POLE2,
PPM1D, PRKCD, PSMC6, PUF60, RAE1, RET, RRS1, S100A8, SCAND1, SESN1, SFN, SLC38A2, SNRPB2, SOX4, SUV39H1, TACSTD2, TFF1, TIMM9, TIPARP, TLR4, TNFRSF10B, TPX2, TXLNA, UBE2C, UBE2I,
USP1, UTP3, XBP1, ZNF217
